Organism: Homo sapiens
Source: DSigDB
Evidence: expression signature from Connectivity Map microarrays

Down in HL60 cells (2):
MT1E, MT1X

Up in HL60 cells (2):
- MEST (mesoderm specific transcript)
- SLC15A2 (solute carrier family 15 member 2)

Down in MCF7 cells (9):
- ARMCX5 (armadillo repeat containing X-linked 5)
- HEXIM1 (HEXIM P-TEFb complex subunit 1)
- SRSF10 (serine and arginine rich splicing factor 10)
- PPM1B (protein phosphatase, Mg2+/Mn2+ dependent 1B)
- SRSF5 (serine and arginine rich splicing factor 5)
- RBM4B (RNA binding motif protein 4B)
- SRSF7 (serine and arginine rich splicing factor 7)
- SRSF6 (serine and arginine rich splicing factor 6)
- BCLAF1 (BCL2 associated transcription factor 1)

Up in MCF7 cells (30):
- ACTA2 (actin alpha 2, smooth muscle)
- AREG (amphiregulin)
- CDKL3 (cyclin dependent kinase like 3)
- CDKN1A (cyclin dependent kinase inhibitor 1A)
- CLK1 (CDC like kinase 1)
- CLK4 (CDC like kinase 4)
- CYP1A1 (cytochrome P450 family 1 subfamily A member 1)
- FAS (Fas cell surface death receptor)
- FOSL1 (FOS like 1, AP-1 transcription factor subunit)
- GDF15 (growth differentiation factor 15)
- GPR87 (G protein-coupled receptor 87)
- H3C1 (H3 clustered histone 1)
- H3C10 (H3 clustered histone 10)
- H3C11 (H3 clustered histone 11)
- H3C12 (H3 clustered histone 12)
- H3C2 (H3 clustered histone 2)
- H3C3 (H3 clustered histone 3)
- H3C4 (H3 clustered histone 4)
- H3C6 (H3 clustered histone 6)
- H3C7 (H3 clustered histone 7)
- H3C8 (H3 clustered histone 8)
- N4BP2L2 (NEDD4 binding protein 2 like 2)
- PPM1B (protein phosphatase, Mg2+/Mn2+ dependent 1B)
- RPL31 (ribosomal protein L31)
- RSL1D1 (ribosomal L1 domain containing 1)
- SESN1 (sestrin 1)
- SETD6 (SET domain containing 6, protein lysine methyltransferase)
- SH3BGR (SH3 domain binding glutamate rich protein)
- SUN1 (Sad1 and UNC84 domain containing 1)
- ZMAT3 (zinc finger matrin-type 3)

Down in PC3 cells (36):
- C6orf62 (chromosome 6 open reading frame 62)
- WDR1 (WD repeat domain 1)
- PLEKHA5 (pleckstrin homology domain containing A5)
- SUPT4H1 (SPT4 homolog, DSIF elongation factor subunit)
- ARMCX5 (armadillo repeat containing X-linked 5)
- PPM1B (protein phosphatase, Mg2+/Mn2+ dependent 1B)
- ASPH (aspartate beta-hydroxylase)
- EXOC5 (exocyst complex component 5)
- MET (MET proto-oncogene, receptor tyrosine kinase)
- SLC35D1 (solute carrier family 35 member D1)
- TRAM2 (translocation associated membrane protein 2)
- CD46 (CD46 molecule)
- SYNJ1 (synaptojanin 1)
- GPR87 (G protein-coupled receptor 87)
- TRMT11 (tRNA methyltransferase 11)
- SRSF6 (serine and arginine rich splicing factor 6)
- UBE2B (ubiquitin conjugating enzyme E2 B)
- BCLAF1 (BCL2 associated transcription factor 1)
- CREB1 (cAMP responsive element binding protein 1)
- TAF9B (TATA-box binding protein associated factor 9b)
- CALU (calumenin)
- PLAU (plasminogen activator, urokinase)
- SRSF7 (serine and arginine rich splicing factor 7)
- GABPB1 (GA binding protein transcription factor subunit beta 1)
- SRSF10 (serine and arginine rich splicing factor 10)
- NOL8 (nucleolar protein 8)
- CCN1 (cellular communication network factor 1)
- SERPINE1 (serpin family E member 1)
- SPC25 (SPC25 component of NDC80 kinetochore complex)
- SRSF1 (serine and arginine rich splicing factor 1)
- PEX2 (peroxisomal biogenesis factor 2)
- ERLIN1 (ER lipid raft associated 1)
- UBE2G2 (ubiquitin conjugating enzyme E2 G2)
- OFD1 (OFD1 centriole and centriolar satellite protein)
- SRSF3 (serine and arginine rich splicing factor 3)
- NAP1L3 (nucleosome assembly protein 1 like 3)

Up in PC3 cells (9):
- CBX5 (chromobox 5)
- CLK3 (CDC like kinase 3)
- CSTF3 (cleavage stimulation factor subunit 3)
- FST (follistatin)
- HNRNPD (heterogeneous nuclear ribonucleoprotein D)
- LINC00273 (long independently transcribed non-coding RNA 273)
- LOC157562
- PPM1B (protein phosphatase, Mg2+/Mn2+ dependent 1B)
- TAF9B (TATA-box binding protein associated factor 9b)

Compound: harmol
